Organism: Homo sapiens
Source: Enrichr library Disease Perturbations from GEO
Set type: genes differentially expressed in disease samples or models against controls
Resource: http://www.ncbi.nlm.nih.gov/geo/

Up-regulated or higher (290):
ABCA12, ACP3, AKR1B10, ALDH2, ALDH3B2, ALDOA, ALOX12B, AP2S1, AQP3, ARG1, ARHGDIB, ARL5A, ARPC5L, ATP12A, ATP1B1, ATP1B3, ATP5MJ, ATP6V0D1, ATP6V1F, ATP6V1G1, B2M, BAG3, BASP1, BZW1, C1R,
CALML3, CALML5, CARHSP1, CCL18, CD24, CD36, CD47, CD74, CDH3, CDSN, CEBPA, CEBPB, CHI3L2, CKAP4, CKMT1A, CLCA2, COL4A1, COL6A3, COX5A, COX7B, CRABP2, CRCT1, CSNK1A1, CSTA, CSTB,
CTSB, CTSC, CTSD, CTSL, CYCS, DBI, DCN, DDX21, DSG3, DUSP14, DYNLL1, EEF1A1P9, EHF, EIF4A1, EIF4A3, EIF6, ELOVL1, ENDOU, ENO1, EPHX3, ESRP2, FABP5, FAM162A, FAU, FERMT1,
FGFBP1, GARS1, GBA1LP, GDPD3, GFUS, GGCT, GGH, GID8, GJA1, GLTP, GLUL, GM2A, GNA15, GNG5, GOT2, GPX3, GRN, GSTA4, GSTO1, GSTP1, HAL, HCAR3, HERC6, HIF1A, HIGD1A,
HLA-DMB, HLA-DPA1, HLA-DQA1, HLA-DRA, HLA-DRB5, HLA-G, HLA-J, HMOX1, HNRNPA1P10, HNRNPA2B1, HNRNPAB, HPSE, HSPA8, HSPB1, ID1, IER2, IFI16, IFI27, IFI30, IFIT1, IFITM1, IFITM3, IGFBP3, IL1RN, IL36G,
IL36RN, IMPA2, IRF7, IRF9, ISG15, IVL, JMJD7-PLA2G4B, JUP, KLK10, KLK11, KLK13, KLK5, KLK6, KLK7, KLK8, KPNA2, KRT10, KRT16, KRT17, KRT6A, KRT6B, KRT6C, KYNU, LAD1, LAMP3,
LAP3, LAPTM5, LCN2, LGALS3BP, LGALS7B, LIPA, LRP10, LTF, LY6D, LYPD3, LYZ, MAPK13, MAPK6, MICALL1, MPHOSPH6, MPZL2, MREG, MX1, MYD88, NAMPT, NME1, OAS1, OAS3, OASL, OAZ1,
P4HB, PDZK1IP1, PFN1, PGAM1, PGK1, PI3, PKM, PKP3, PLAT, PLBD1, PLCXD1, PNP, PPA1, PPIB, PPIF, PPL, PPP1CA, PPP4R1, PRSS2, PRSS3, PRSS3P2, PRSS8, PSMA6, PSMB5, PSME2,
PSORS1C2, PTBP1, PTTG1, PYCARD, R3HDM4, RAB11A, RAB25, RAB38, RAB5A, RAB5IF, RAN, RHCG, RPL13AP6, RPL29, RPL35, RPS17, RPS25, RPS26, RPS6KA4, RRM2, S100A11, S100A12, S100A14, S100A2, S100A6,
S100A7, S100P, SAT1, SEC61B, SERPINB1, SERPINB13, SERPINB2, SERPINB3, SERPINB4, SERPINB7, SFN, SGK1, SHC1, SLC39A6, SLC5A1, SLC6A14, SLC7A5, SLPI, SOD2, SPRR1A, SPRR1B, SPRR2C, SPTSSA, SQOR, SRSF2,
STAT1, STAT3, SUB1, SULT2B1, TAGLN2, TAP1, TCN1, TDP2, TGM1, TGM3, TIMM8B, TMED9, TMEM123, TMPRSS11D, TMSB10, TNFSF10, TPBG, TPI1, TRIM22, TUBA1C, TUBA4A, TUBB3, TUBB4B, TUBB6, TYMP,
UBA1, UBE2L6, UCHL3, UGT1A4, UQCR10, UQCRFS1, UQCRH, UQCRQ, VAPA, VCP, YWHAQ, YWHAZ, ZC3H12A, ZFP36, ZNF207

Down-regulated or lower (310):
A2M, AACS, ACAT1, ACAT2, ACSBG1, ACSL1, ACTA2, ACTC1, ACTG1, ACTG2, ACTR10, ADH1B, ADIPOQ, ADIRF, AHNAK, AHNAK2, AKR1C1, AKR1C2, AKR1C3, ALDH3A2, ALDH9A1, ALOX15B, ANP32B, ANXA2, ANXA5,
ANXA8, APMAP, APOD, ARL6IP5, ARMCX6, ASPN, ATRAID, AZGP1, BBOX1, C14orf132, C3, CA6, CALM2, CAMK2N1, CAT, CAV1, CAV2, CCL14, CCL27, CCNI, CCT4, CD59, CD81, CD9, CD99,
CDHR1, CFD, CFH, CFL1, CHP2, CHRDL1, CIDEC, CILP, CIRBP, CLEC2B, CLEC3B, CNN1, COX6C, CPE, CRIP1, CRYAB, CSDE1, CSRP1, CST3, CST6, CTNNBIP1, CTSK, CTSV, CUTA, CXCL14,
CYAT1, CYB5A, CYB5R3, DAD1, DAZAP2, DDAH1, DEGS1, DHCR24, DPYSL2, DSG1, DSP, DYNLRB1, EEF1B2, EEF1G, EFEMP1, EIF3CL, EIF3E, EIF3H, EIF3L, EIF4A2, F13A1, FABP4, FABP7, FADS1, FADS2,
FAM114A1, FAR2, FBL, FBLN1, FCER1A, FCGBP, FHL1, FN1, FSTL1, FTH1, GABARAP, GABARAPL2, GATA3, GATM, GDI2, GLO1, GNG12, GNPAT, GOLGA7, GPNMB, GPX4, GSN, H3-3B, HADHB, HBA1,
HEBP1, HEBP2, HECA, HINT1, HLA-A, HLA-DQB2, HLA-DRB1, HMGN3, HOPX, HSD11B1, HSPA1A, HSPA2, ID4, IGLV1-44, IL37, IMPDH2, INSIG1, IRF6, ITM2A, ITPRID2, JAK1, KIT, KLF4, KLHDC2, KPLCE,
KRT1, KRT14, KRT15, KRT31, KRT35, KRT85, LANCL1, LAPTM4A, LCE2B, LDHB, LGALS1, LGALS3, LHFPL6, LMBRD1, MATN2, MATR3, MDH1, MFAP5, MGP, MGST3, MORF4L1, MSMO1, MT1H, MT1HL1, MT1X,
MTCH1, MXRA5, MXRA7, MYH11, MYL9, NACA, NBPF15, NCOA4, NDUFA1, NDUFB1, NDUFS4, NFE2L1, NGRN, NOP53, NOTCH2NLA, NRDC, NSA2, NUPR1, OLFML3, PACSIN2, PALMD, PAM, PCNP, PCP4, PDCD4,
PDGFC, PEBP1, PFDN5, PGRMC2, PIP, PLIN1, PLPP1, PLPP3, PLS3, PMP22, POSTN, PPIA, PPP1R3C, PTMA, PTTG1IP, RBPJ, REEP5, RHOB, RNASE4, RPL10A, RPL13A, RPL14, RPL15, RPL17, RPL19,
RPL23A, RPL26, RPL27A, RPL31, RPL34, RPL36, RPL36A, RPL37, RPL4, RPL5, RPL9, RPLP0, RPLP0P6, RPLP1, RPS14P3, RPS15, RPS16, RPS20, RPS21, RPS27, RPS27A, RPS27L, RPS29, RPS3, RPS4Y1,
RPS5, RPS7, RPS8, RTN3, RTRAF, S100A10, S100A4, SARAF, SCEL, SCGB1D2, SCGB2A2, SDC4, SDCBP, SEPTIN10, SEPTIN7, SERINC1, SET, SH3YL1, SIK1, SLC25A6, SLC38A2, SNHG32, SNRPD2, SOD1, SPARCL1,
SPCS2P4, SRP14, ST13, SYNM, TAF7, TAGLN, TCEA1, TCEAL4, TGFBI, TGFBR3, THBS2, TMBIM1, TMEM43, TMEM59, TOMM20, TOMM7, TPM1, TPM2, TPPP3, TSC22D1, TSC22D3, TSPAN8, TUBA1A, TUBA1B, TUFT1,
TXNIP, TYRP1, UBA52, UGP2, UXT, VAT1, VIM, VPS26A, VPS51, YPEL5

Set: Psoriasis vulgaris C0263361 human GSE6710 sample 444
Study: GSE6710
